Organism: Homo sapiens
Source: Enrichr library LINCS L1000 Chem Pert
Set type: genes differentially expressed after treatment with a drug or compound
Resource: https://clue.io/

Up-regulated or higher (91):
- SLC38A1 (solute carrier family 38 member 1)
- ABCG1 (ATP binding cassette subfamily G member 1)
- GLS (glutaminase)
- CDKN1C (cyclin dependent kinase inhibitor 1C)
- AMIGO2 (adhesion molecule with Ig like domain 2)
- GHR (growth hormone receptor)
- NEFL (neurofilament light chain)
- CERS6 (ceramide synthase 6)
- ALDH2 (aldehyde dehydrogenase 2 family member)
- SLC26A2 (solute carrier family 26 member 2)
- DPYSL3 (dihydropyrimidinase like 3)
- PALLD (palladin, cytoskeletal associated protein)
- HEY1 (hes related family bHLH transcription factor with YRPW motif 1)
- CEACAM5 (CEA cell adhesion molecule 5)
- TM9SF3 (transmembrane 9 superfamily member 3)
- SULF1 (sulfatase 1)
- ATP9A (ATPase phospholipid transporting 9A)
- SULT1A1 (sulfotransferase family 1A member 1)
- REEP5 (receptor accessory protein 5)
- ADA (adenosine deaminase)
- NXN (nucleoredoxin)
- JUP (junction plakoglobin)
- ACTC1 (actin alpha cardiac muscle 1)
- SQLE (squalene epoxidase)
- DSTN (destrin, actin depolymerizing factor)
- TPD52L1 (TPD52 like 1)
- SLC1A4 (solute carrier family 1 member 4)
- REEP1 (receptor accessory protein 1)
- DDX17 (DEAD-box helicase 17)
- TFDP2 (transcription factor Dp-2)
- DLK1 (delta like non-canonical Notch ligand 1)
- SRRM2 (serine/arginine repetitive matrix 2)
- CYP2B7P (cytochrome P450 family 2 subfamily B member 7, pseudogene)
- PDIA5 (protein disulfide isomerase family A member 5)
- GOLGA8A (golgin A8 family member A)
- MARCHF6 (membrane associated ring-CH-type finger 6)
- XIST (X inactive specific transcript)
- ME1 (malic enzyme 1)
- TOX3 (TOX high mobility group box family member 3)
- GPX3 (glutathione peroxidase 3)
- ATP2B4 (ATPase plasma membrane Ca2+ transporting 4)
- SELENOP (selenoprotein P)
- KDM3A (lysine demethylase 3A)
- TPM4 (tropomyosin 4)
- FAM162A (family with sequence similarity 162 member A)
- ITGAV (integrin subunit alpha V)
- CRYAB (crystallin alpha B)
- TUFT1 (tuftelin 1)
- PIEZO2 (piezo type mechanosensitive ion channel component 2)
- WFDC1 (WAP four-disulfide core domain 1)
- HSPG2 (heparan sulfate proteoglycan 2)
- NTS (neurotensin)
- CEACAM6 (CEA cell adhesion molecule 6)
- TSC22D3 (TSC22 domain family member 3)
- MIR22HG (MIR22 host gene)
- NNMT (nicotinamide N-methyltransferase)
- CD58 (CD58 molecule)
- ATP1B1 (ATPase Na+/K+ transporting subunit beta 1)
- SELENOW (selenoprotein W)
- DDIT4 (DNA damage inducible transcript 4)
- YPEL5 (yippee like 5)
- DDR1 (discoidin domain receptor tyrosine kinase 1)
- GADD45B (growth arrest and DNA damage inducible beta)
- SSBP2 (single stranded DNA binding protein 2)
- HLA-DQA1 (major histocompatibility complex, class II, DQ alpha 1)
- UBXN4 (UBX domain protein 4)
- RALGDS (ral guanine nucleotide dissociation stimulator)
- EPAS1 (endothelial PAS domain protein 1)
- TSPOAP1 (TSPO associated protein 1)
- IKBKE (inhibitor of nuclear factor kappa B kinase subunit epsilon)
- GSN (gelsolin)
- SLC25A36 (solute carrier family 25 member 36)
- SLC25A4 (solute carrier family 25 member 4)
- DUSP22 (dual specificity phosphatase 22)
- EFNA1 (ephrin A1)
- MYH10 (myosin heavy chain 10)
- ZNF91 (zinc finger protein 91)
- TFF3 (trefoil factor 3)
- SCNN1A (sodium channel epithelial 1 subunit alpha)
- SH3BGRL (SH3 domain binding glutamate rich protein like)
- NUPR1 (nuclear protein 1, transcriptional regulator)
- JAM3 (junctional adhesion molecule 3)
- ENO2 (enolase 2)
- NID2 (nidogen 2)
- ATP10B (ATPase phospholipid transporting 10B (putative))
- NDRG1 (N-myc downstream regulated 1)
- TTC3 (tetratricopeptide repeat domain 3)
- PIR (pirin)
- CDKN1A (cyclin dependent kinase inhibitor 1A)
- MAN2A1 (mannosidase alpha class 2A member 1)
- HMOX1 (heme oxygenase 1)

Down-regulated or lower (127):
- TRIP13 (thyroid hormone receptor interactor 13)
- RANBP1 (RAN binding protein 1)
- HOXB2 (homeobox B2)
- NCAPG2 (non-SMC condensin II complex subunit G2)
- PNP (purine nucleoside phosphorylase)
- PHLDA2 (pleckstrin homology like domain family A member 2)
- TYMS (thymidylate synthetase)
- MYC (MYC proto-oncogene, bHLH transcription factor)
- EGR3 (early growth response 3)
- SPRY2 (sprouty RTK signaling antagonist 2)
- ORC6 (origin recognition complex subunit 6)
- RRM1 (ribonucleotide reductase catalytic subunit M1)
- RFC2 (replication factor C subunit 2)
- KIF18B (kinesin family member 18B)
- NPY1R (neuropeptide Y receptor Y1)
- NCAPG (non-SMC condensin I complex subunit G)
- TGFBR2 (transforming growth factor beta receptor 2)
- DNAJC9 (DnaJ heat shock protein family (Hsp40) member C9)
- MCM7 (minichromosome maintenance complex component 7)
- MSH2 (mutS homolog 2)
- LIG1 (DNA ligase 1)
- EIF5A (eukaryotic translation initiation factor 5A)
- ST3GAL5 (ST3 beta-galactoside alpha-2,3-sialyltransferase 5)
- USP1 (ubiquitin specific peptidase 1)
- LAMA3 (laminin subunit alpha 3)
- VRK1 (VRK serine/threonine kinase 1)
- MCM3 (minichromosome maintenance complex component 3)
- PRKCH (protein kinase C eta)
- PCLAF (PCNA clamp associated factor)
- NEMP1 (nuclear envelope integral membrane protein 1)
- HMGA1 (high mobility group AT-hook 1)
- FANCI (FA complementation group I)
- JADE2 (jade family PHD finger 2)
- ZWINT (ZW10 interacting kinetochore protein)
- IFRD2 (interferon related developmental regulator 2)
- FEN1 (flap structure-specific endonuclease 1)
- RFC3 (replication factor C subunit 3)
- GINS2 (GINS complex subunit 2)
- CDC25A (cell division cycle 25A)
- CHEK2 (checkpoint kinase 2)
- GCA (grancalcin)
- DPYD (dihydropyrimidine dehydrogenase)
- KIF15 (kinesin family member 15)
- PRC1 (protein regulator of cytokinesis 1)
- GINS1 (GINS complex subunit 1)
- DCBLD2 (discoidin, CUB and LCCL domain containing 2)
- DTL (denticleless E3 ubiquitin protein ligase adapter)
- TMPO (thymopoietin)
- HMGA2 (high mobility group AT-hook 2)
- MET (MET proto-oncogene, receptor tyrosine kinase)
- MELK (maternal embryonic leucine zipper kinase)
- MCM5 (minichromosome maintenance complex component 5)
- BTG3 (BTG anti-proliferation factor 3)
- HELLS (helicase, lymphoid specific)
- ATAD2 (ATPase family AAA domain containing 2)
- SHCBP1 (SHC binding and spindle associated 1)
- DHFR (dihydrofolate reductase)
- DNA2 (DNA replication helicase/nuclease 2)
- POLE2 (DNA polymerase epsilon 2, accessory subunit)
- SOX9 (SRY-box transcription factor 9)
- MLPH (melanophilin)
- CCNF (cyclin F)
- STX1A (syntaxin 1A)
- EZH2 (enhancer of zeste 2 polycomb repressive complex 2 subunit)
- CDC45 (cell division cycle 45)
- MCM2 (minichromosome maintenance complex component 2)
- ASF1B (anti-silencing function 1B histone chaperone)
- FOXM1 (forkhead box M1)
- PCNA (proliferating cell nuclear antigen)
- FAM3C (FAM3 metabolism regulating signaling molecule C)
- ETV5 (ETS variant transcription factor 5)
- MCM10 (minichromosome maintenance 10 replication initiation factor)
- PARP2 (poly(ADP-ribose) polymerase 2)
- SLC25A13 (solute carrier family 25 member 13)
- CAV1 (caveolin 1)
- DKK1 (dickkopf Wnt signaling pathway inhibitor 1)
- CDCA4 (cell division cycle associated 4)
- MCM6 (minichromosome maintenance complex component 6)
- SERPINE2 (serpin family E member 2)
- TOP2A (DNA topoisomerase II alpha)
- TLR4 (toll like receptor 4)
- BRCA1 (BRCA1 DNA repair associated)
- E2F2 (E2F transcription factor 2)
- TRIB2 (tribbles pseudokinase 2)
- NT5E (5'-nucleotidase ecto)
- SNX10 (sorting nexin 10)
- PBK (PDZ binding kinase)
- ETV1 (ETS variant transcription factor 1)
- UBE2C (ubiquitin conjugating enzyme E2 C)
- ERAP2 (endoplasmic reticulum aminopeptidase 2)
- ALDH1A3 (aldehyde dehydrogenase 1 family member A3)
- GTSE1 (G2 and S-phase expressed 1)
- IL1R2 (interleukin 1 receptor type 2)
- STEAP1 (STEAP family member 1)
- TACC3 (transforming acidic coiled-coil containing protein 3)
- MCM4 (minichromosome maintenance complex component 4)
- PRKDC (protein kinase, DNA-activated, catalytic subunit)
- MAD2L1 (mitotic arrest deficient 2 like 1)
- RAD51AP1 (RAD51 associated protein 1)
- CDK1 (cyclin dependent kinase 1)
- CDK2 (cyclin dependent kinase 2)
- DUSP6 (dual specificity phosphatase 6)
- CKS1B (CDC28 protein kinase regulatory subunit 1B)
- UNG (uracil DNA glycosylase)
- CDC6 (cell division cycle 6)
- DUT (deoxyuridine triphosphatase)
- UBR7 (ubiquitin protein ligase E3 component n-recognin 7)
- CCNA2 (cyclin A2)
- MTHFD1 (methylenetetrahydrofolate dehydrogenase, cyclohydrolase and formyltetrahydrofolate synthetase 1)
- CCND1 (cyclin D1)
- PPIF (peptidylprolyl isomerase F)
- FOSL1 (FOS like 1, AP-1 transcription factor subunit)
- TK1 (thymidine kinase 1)
- CENPU (centromere protein U)
- RFC5 (replication factor C subunit 5)
- AURKA (aurora kinase A)
- AGTR1 (angiotensin II receptor type 1)
- PHLDA1 (pleckstrin homology like domain family A member 1)
- RRM2 (ribonucleotide reductase regulatory subunit M2)
- TRIP6 (thyroid hormone receptor interactor 6)
- SMURF2 (SMAD specific E3 ubiquitin protein ligase 2)
- NDC80 (NDC80 kinetochore complex component)
- CCL5 (C-C motif chemokine ligand 5)
- EPHA2 (EPH receptor A2)
- SUV39H1 (SUV39H1 histone lysine methyltransferase)
- DDX10 (DEAD-box helicase 10)
- CDC7 (cell division cycle 7)

Gene set: LJP005 HS578T 24H-trametinib-10
